SC-560
Homo sapiens, Enrichr library LINCS L1000 Chem Pert Consensus Sigs

Set type: genes differentially expressed after treatment with a drug or compound
Resource: https://maayanlab.cloud/sigcom-lincs/#/Download

Up-regulated or higher (245):
GGCT, DDC, SERPINI1, PDZRN3, TNS3, S100P, SLC43A1, STMN2, GPI, SDC1, SNAI2, MRPS31, JARID2, RIMBP2, TBC1D16, LARP1, PCOLCE, ZMIZ1, STAT1, ECM2, AEBP1, LY6E, AOC1, ELANE, MFAP4,
BGN, MELK, FMO1, TRIB2, ANO10, PPIB, AACS, HSD11B2, CYBA, ASXL2, FRZB, KBTBD11, COL6A2, LRRC17, ASNS, TLK2, TXN, FGL2, PTPRCAP, C2CD5, GATM, IFI27, MAB21L2, CLCA2, FBLN1,
CTH, CXCL14, COL3A1, CH25H, PTCH1, CD3E, SERPINA1, CCN3, PTGDS, GZMK, CHMP2A, CALB1, EML4, PRODH, CCL19, PRTN3, ATP2A3, HERPUD1, RNF167, TMEM176B, FGF13, NRCAM, SYNE2, ATP1A1, STAR,
SPRY2, CHAC1, CD200, ADA2, NTRK2, TSPYL5, PSMD4, NKG7, TBC1D31, PPARG, GZMA, PTDSS1, LAMP5, VCAM1, AUTS2, GCH1, GJA1, COL6A1, ITM2A, PGAM1, FABP4, POLR2I, PSMB10, NEFM, DIAPH2,
CAPN6, TRAP1, TBC1D2B, TARP, OLFML2B, EGR3, PSAT1, G0S2, IGFBP4, ADIRF, LGALS3BP, RMND1, HK2, COL6A3, NID1, ADRA2A, OGN, LSM8, CXCL12, TAC1, GNAI1, TMEM47, HLA-DPB1, SCO2, FKBP11,
COL16A1, HEY1, HLA-DRA, RPS4Y1, IGFBP5, NOTCH3, S100A7, C1S, IL2RG, COL14A1, KHK, RAPGEF5, TPBG, NELL2, CORO1A, RGS5, MARCKS, DLK1, COXFA4L2, SPATS2L, L1TD1, SLC5A6, GEM, SNAP25, KDM5D,
TFF3, PCK2, CST7, LEFTY1, AQP3, CFH, XPO7, CALML3, TMPRSS4, SORD, SFRP4, OLFM1, PTGER2, CCNF, IGF1, CDH1, FGFR3, ACKR3, MAP2K6, GPM6B, ALDH2, TUBB2B, TH, KRT1, MFAP2,
COL15A1, HNRNPA1, CNOT4, EIF4EBP1, TYRP1, CD8A, ANK2, SETD1B, SRD5A1, KLF4, PLXDC1, JPT2, JADE2, ZC3H13, SCD, TMEM176A, CA12, HOXC6, ADD3, HSPA2, CX3CR1, MCCC2, MDFIC, INA, ACVR1B,
GAL, SLC7A1, SPAG5, HNRNPD, SLAMF7, BCL11B, INHBA, PFKL, CXCL9, LHFPL6, AK4, OXA1L, LSM5, HLA-DPA1, COX5B, SLC38A1, CILP, C1R, SUPV3L1, PLPPR4, PRPH, SPINK5, ACOT7, ADH5, JAM3,
EIF4EBP2, VEGFA, PPIF, SCG2, ITM2C, TPD52L2, LY6D, DOCK10, POLR3G, MCF2L, XBP1, HMGCS2, JCHAIN, PTPRD, CDK5R1, ZNF423, ASPA, CALML5, VSNL1, COL1A2

Down-regulated or lower (246):
AAMDC, ABCG1, ADA, ADAM9, ADAMTS1, ADAMTS5, AGR2, AHR, ALDH1A1, ALDH1A3, ALDH9A1, AMIGO2, ANPEP, ANXA1, ANXA3, AQP4, ARG2, ARHGAP29, ARMCX2, ATP6V1D, BAD, BANK1, BLVRB, BMP4, BMP7,
CALCRL, CASP10, CAV1, CAV2, CCDC85B, CCDC88A, CCL18, CCN1, CCNG2, CD163, CD164, CD55, CD59, CDC20, CDC34, CDC42, CGA, CHI3L1, CITED1, CKM, CLIC3, CMTM6, COL4A5, COLEC12, CPM,
CREG1, CRYAB, CUX1, CXADR, CYBRD1, DEPP1, DLST, DMBT1, DRAM1, DUOX2, DUSP4, EDN1, EFEMP1, EIF4G1, EMC3, EMX2, EPCAM, ERBB4, EXT1, F13A1, FADS3, FAM110B, FAM114A1, FBXL2, FCGR2A,
FCGR2B, FCGR2C, FHL1, FKBP1A, FOLR1, FPGS, FST, FUCA1, G6PD, GCNT3, GDE1, GDF15, GLS, GNAS, GPRC5A, GPRC5B, GPX1, GRAMD2B, GSDME, HACD1, HHEX, HMGCS1, HPSE, HS3ST1, IFITM3,
IFT57, IL18, IPO13, IPO7, KCTD12, KCTD14, KLHL41, KLK10, KLK5, KRT18, KRT7, KRT8, KYNU, LAT2, LDOC1, LEPROT, LGALS1, LGALS3, LIMCH1, LMO3, LSM3, LYPD1, LYRM2, LYVE1, LZTS3,
MAFB, MAGEB2, MARCO, MBOAT7, MCOLN1, MISP, MMP7, MS4A4A, MSLN, MSR1, MYL2, MYO5C, MYO6, NCF2, NEK7, NEU1, NFATC3, NKX2-1, NMB, NMU, NNMT, NPC2, NXN, ORMDL2, OSBPL10,
OSMR, OXTR, P3H2, P4HTM, PAK1, PCNA, PDGFC, PDLIM1, PEA15, PEG10, PFKM, PGC, PHACTR2, PHLDA2, PHYH, PIK3C2A, PKD2, PLA2G2A, PLEK2, PLEKHB1, PLK2, PMM2, PPIE, PPP1CB, PPP1R9A,
PPT1, PRR15L, PRSS21, PTP4A1, RAB11FIP1, RAD23B, RALGDS, REG1A, REXO2, RGCC, RGS2, RLF, RMC1, RNASE1, SC5D, SELENOP, SERPINB6, SESN1, SFTPA2, SFTPB, SFTPC, SFTPD, SLC1A1, SLC34A2, SLC6A14,
SLFN12, SLN, SNCA, SOD2, SSBP2, STAG3, STK26, STX12, STX3, TCEAL9, TENT5A, TGM2, TIGAR, TIMM22, TIMP1, TKTL1, TM4SF1, TMBIM1, TMC5, TMEM123, TMEM230, TNFRSF12A, TNFRSF21, TNNC1, TPM4,
TRAPPC3, TREM1, TRIB1, TUBA1A, TXNIP, UBE2E1, UBXN6, VAMP8, VEGFC, VPS72, VSIG4, VTCN1, WLS, WT1, YBX3, ZBED2, ZFX, ZMAT3, ZNF281, ZNF91, ZSCAN31
